Set: Cytarabine-487 mg/kg in Saline-Rat-Kidney-3d
Species: Rattus norvegicus
Database: Enrichr library DrugMatrix
Set type: genes differentially expressed in rat or human cells and tissues after a compound
Resource: https://ntp.niehs.nih.gov/drugmatrix/

Up-regulated or higher (273):
Plbd2, Pmm2, Bri3, Rps11, Col4a5, Herpud1, Sdhd, Rpl6, Gpat4, Acadl, C13h1orf116, Ptpn11, Fkbp5, Cnn3, Ehd4, Rtl8a, Usp7, Kcna2, Lama1, Slc7a12, Serp1, Atp5mc3, Ephx2, LOC100125365, Cndp1,
Hao2, B3GNT1, Swi5, Mtx2, Itpa, Cdkn2c, C13h1orf115, Srrm2, Klhl42, Furin, Gucy1b2, Osbp, Cryz, Ankrd37, Erlin1, Use1, Plpp2, Prkar2a, Gstp1, Ltbp4, Plpbp, Ccl6, Hspb6, Stmp1, Egln1,
Psmd11, Ugdh, Hspa8, Dsp, Dync1i2, Tsc22d4, Kctd6, Sdcbp, Stard7, Ppp2ca, Phb2, Get4, Hdip1, Pnpla2, Oxa1l, Cmpk1, C1qbp, Trappc13, Fst, Ube2b, Dab2ip, Acsm2, Snx5, Pgap6, Dnajc9,
Hdac6, Plekhb2, Ankmy2, Epcam, Cstb, Mphosph8, Rhot1, Tmlhe, Nit1, Rps19, Nfib, Dpp4, C17h6orf62-ps1, Cltrn, Dnaja2, Eif5, Bckdhb, UGT1A6, Ncl-ps1, Rbbp6, Slc13a2, Jade1, Auh, Ubl3, Marchf6,
Mrfap1, Slc30a9, Pmpca, Glyatl2, Gsta2, Adss2, Prelid1, Macroh2a1, Msl2, Vdr, RGD1564906, Ndel1, Immt, Psmd4, Glul, Gbe1, Thap3, Nfe2l2, Larp4b, Smndc1, Col6a3, Kiaa1191, Sparc, Tspan3, Med20,
LOC690109, Sptbn1, Selenow, Tomm22, Zmat2, Atp1b1, Cul3, Ahcy, Bzw1, Stk10, HIAT1, Tns1, Usp2, Clp1, Gstt3, Laptm4b, Sppl2a, Etf1, Gpm6a, Lrpprc, Slc4a4, Sypl1, Atp5f1c, Pnp, Glod5,
Kansl2, Nr2f2, Ssr2, Pbld1, Acss2, Ndufb11, Fhl1, Ddx6, Adipor2, Dynll2, Atp5f1a, Bkgd, Acaa2, Spp2, Cpne8, Ppp2cb, Atp6v1c1, Rnps1, Fbxo9, Cdv3l1, Pck1, Cltc, Tubb4b, Nt5e, Sdhb,
Bckdk, Cnppd1, Zfand6, Atp2b1, Pdia3, Rad23b, Cycs, Cisd1, Msrb1, Fbxl14, Rab29, Anapc5, Ranbp1, Btbd1, Tmed9, Creld2, Cpt1a, Lamp1, Slc25a10, Mrps33, Gamt, Atrnl1, Fth1, Son, Rab5if,
Calml4, Ei24, Folr1, Mrps12, Aldh3a2, Uba2, Osgin1, Dnpep, Galnt2, Dusp2, Mxd4, Itm2c, Akr1b15, Rpp14, Dst, Uqcrc2, Slco1a1, Spp1, Plpp3, Nme3, Fyttd1, Trappc1, Ankrd46, Pkig, Rpsa,
Rnf128, Cdk11bl1, Mat2b, RT1-DMb, Tmem252, Dao, Col4a1, Aph1a, G0s2, Ciapin1, Mcrip2, Acy1, Gspt1, Cdc50a, Mrps7, Fcf1, Gclm, Hspa4, Pacc1, LOC103690178, Cd63, Sult1a1, Mllt6, Mtarc2, Micos10,
Akr7a3, Tsen34, Stmn1, Wdfy1, Tmem222, Pyroxd2, Atp6v1a, Vamp5, Prc1, Nat8f3, Ammecr1l, Park7, Ptdss1, Lrpap1, Ppp3r1, Gfm1, Tagln2, Plcg1, Umod, Rere, Hmgn1, Cib1, Wls

Down-regulated or lower (327):
Ipo7, Chst10, Canx, Pi4ka, Rhoa, Cd74, Ctsh, Lrp2, Tmpo, Ndrg1, H1f0, Apcs, Ndufa10l1, Ube2j2, Grem1, Ndufb5, Psmd2, Slc3a2, Sae1, Tmem256, Id2, Nrep, Fmo1, Psmb7, Pah,
Prp2, Atp5mf, Idh3g, Rida, Gpbp1, Luc7l2, Guk1, Acaa1b, Cxxc5, Col18a1, Fcgr3a, Comt, Ifrd1, Mrpl16, Pfdn2, Sert1, Acly, Trim28, Rnaset2, Psph, Nr0b2, Abat, Prodh2, Ndufs2, Tmem14c,
Psat1, Hbs1l, Rbbp7, Lamtor1, Alas2, LOC685548, Hspe1, Coprs, Wfdc2, Thnsl2, Tacr1, Commd9, Acox1, Slc27a2, Mgmt, Cotl1, LOC302085, Nptxr, Rpl29, Slpi, Tardbp, Rpl10a, Rai14, Fxyd2, Tgm2,
Grhpr, Golga7, Cisd3, Atp5f1d, Bmal1, Rpl21, Sat2, Churc1, Mgll, Aspa, Adora3, Pts, Cox19, Ikzf5, Slc22a12, Hcfc1r1, Tff3, Tpt1, Mif, Btg2, Cdc42, Eps8, Ezr, Cox7b, Fos,
Rin2, Txn1, Sesn1, RT1-Da, Aldh6a1, Ces1c, Mrps16, Cryab, Slc7a9, Rps15, Aif1, Htra1, Ppa1, Rbp1, Tuba1b, Gpx3, Fuom, Tfrc, Slc45a3, Atp5mc1, Kdelr1, Cyp2e1, Espn, Psma6, Rpl39,
Sod1, Isyna1, Zfp36l1, Pnrc1, Map4k3, Ltap1, Calb1, Dpp7, Sod2, Acta2, Ldhb, Ggh, Ubqln1, Ndfip1, Cox7a2l, Lcp1, Irf2bpl, Abhd17c, Flna, Fads1, Ctsl, Bpnt1, Atp5pb, Gatm, Alcam,
Smad5, Chmp5, Gdi2, Ier2, Ostf1, Rpl10, Sccpdh, Tsku, Scoc, Zfp36, Pdzk1ip1, Defb1, Cyp4a8, Ccn2, Haao, Hspa5, Gabarap, Slc29a3, Bsg, Ivd, Ibsp, Cox10, Eef2, Sdf2l1, Mgst1,
Pdcd6ip, Apoe, Psma4, Klhdc8a, Prkra, Rack1, Ncbp1, Nudt4, Ndufv2, Slc25a3, Anp32a, Cxcl10, Babam2, Ndufaf8, Rpl23, Palm2akap2, Tmed2, Tmem51, Slc22a1, Rpl12, Slc38a3, LOC100910973, Echdc2, Vdac2, Tfam,
Slc22a18, Dram2, Fbp1, Nedd8, G6pc1, Rbis, Plac8, Macrod1, Slc66a2, Gsta3, Tsc22d1, Msmo1, Slco1a8, Ndufa5, Clpx, Cmbl, Ubqln4, Lyz2, Tpcn1, Crym, Cyb5a, Ehd1, Depp1, Myh9, Glb1,
Rpl32, Apoo, Prph, Ilk, Ghdc, Tagln, Npc2, Ren, Atf3, Psmb3, Fmc1, Taldo1, Jun, Mpst, Rab17, Smpd1, Ndufb10, Acsl4, Anxa5, Parp16, Rnh1, Tgoln2, Ninj1, Dars1, Acsl3,
Pum2, Igfbp5, Psmb4, Papss1, Gal, Hsd17b10, Mpc1, Nme2, Top1, Fahd1, Lamtor2, Igfbp3, Rarres2, Eef1b2, Dnajc15, Mrpl18, Akr1b1, Slc16a1, RGD1565157, Hmga2, Eif3h, Amfr, PTHR1, Slc3a1, Rps20,
Gadd45a, Cxcl12, Agxt2, Shmt2, Rps6, Popdc2, Tst, Hsd11b2, Cbs, Atp5po, Atp6v0e2, Sult1c2a, Acadvl, Hadh, Ndufb7, Ccng1, Cxcl16, S100a4, Ddc, Rps17, Mrpl28, Uqcrh, Grpel1, Washc3, Ndufa3,
Tbca, Manba, Cggbp1, Anxa1, Baat, Pttg1ip, Srsf5, Ethe1, Erp29, Khk, Ndufb8, Pabir1, Tyrobp, Nlgn2, Rpl35a, Suclg1, Rnpep, Uqcc2, Akr1a1, Nme1, Map2k5, Krt7, Trim35, Fahd2a, Crat,
S100a1, Sostdc1
